Organism: Homo sapiens
Source: Enrichr library RNA-Seq Disease Gene and Drug Signatures from GEO
Set type: genes differentially expressed between conditions of a GEO RNA-seq study
Resource: http://www.ncbi.nlm.nih.gov/geo/

Up-regulated or higher (496):
ABCA3, ABR, ACAT1, ACLY, ACTB, ACTR1A, ADD2, ADGRG1, AFAP1, AHCY, AHNAK, AHNAK2, AKR1B1, AKR1B10, ALDH18A1, ALDH1L2, ALDH3B1, ANKRD30BL, ANLN, ANP32A, ANP32B, ANP32E, ANXA3, AP1S3, AP2B1,
AP2M1, AP3S1, APH1A, API5, APLP2, ARF6, ARHGAP11A, ARL5A, ARL6IP1, ARPC1A, ARPP19, ARRB2, ASNS, ATL3, ATP1B1, ATP2B4, ATP5F1A, ATP5F1B, ATP5MC1, ATP5PD, AXL, BCAT1, BIRC5, BLOC1S6, BMI1,
BTG1, BTG2, BUB1, BZW1, C12orf75, CA12, CADM1, CALM1, CALM3, CAPN2, CAPNS1, CARM1, CARS1, CAST, CAV1, CAV2, CAVIN1, CBFB, CBS, CBX1, CCDC80, CCNA2, CCNB2, CCNG1, CD24,
CD44, CD99L2, CDC20, CDC42EP3, CDCA8, CDH1, CDH17, CDH2, CDK16, CDKN1A, CEBPG, CELF1, CENPF, CHD3, CIT, CKAP2, CKAP5, CKB, CLIC4, CLIP1, CLTC, CNN3, COL12A1, COL18A1, COL3A1,
COL4A1, COL4A2, COL5A1, COL7A1, CORO1C, COTL1, CPLX2, CPNE1, CRKL, CRYBG1, CS, CSNK1A1, CSRP1, CTNNA1, CTNNB1, CTNND1, CTPS1, CTSB, CUL3, CYFIP1, CYFIP2, CYRIB, DARS2, DBN1, DCBLD2,
DDIT4, DDX46, DDX50, DDX6, DEK, DGKD, DLGAP5, DPYSL3, EEF1A1, EEF1A2, EEF1B2, EEF1D, EEF2, EFHD2, EGFR, EIF3C, EIF4B, EIF4G2, EIF4H, ELK3, ELOVL2, EPB41L2, EPHB2, EPRS1, ETS2,
EVPL, FAF2, FBL, FBXO28, FERMT2, FKBP10, FLNA, FLNB, FOSL2, FOXK2, FOXP1, FRMD4A, FSCN1, FTH1, FUS, GABRA5, GALNT10, GALNT2, GARS1, GDI2, GLO1, GLUD1, GNA13, GNG12, GPR107,
GPT2, GSPT1, H1-2, H1-4, H2AC19, H2BC18, H2BC21, H2BC5, H3C14, H3C15, H3C2, HADHB, HAVCR1, HDGF, HIPK2, HJURP, HLTF, HMGA2, HMGB1, HMGB2, HMGB3, HMGN1, HMMR, HNF4A, HNRNPA0,
HNRNPA1, HNRNPA2B1, HNRNPC, HNRNPD, HNRNPF, HNRNPUL1, HNRNPUL2, HSP90AA1, HSP90B1, HSPB1, HSPD1, IARS1, IGF2BP2, ILF2, ILF3, IMPDH2, IPO5, ITGA3, ITPK1, JADE2, JAG1, JPT1, KARS1, KDELR2, KDM1A,
KHDRBS1, KHSRP, KIF11, KIF20A, KIF5B, KIRREL1, KPNA2, KPNA3, KRT80, KTN1, LAMC1, LAPTM4B, LASP1, LBH, LDHA, LGALS1, LMNA, LMNB1, LMNB2, LONP2, LOXL2, LPCAT1, LRRC75A, LSM12, LTBP4,
MALL, MAP1B, MAP4, MAP4K4, MAPK6, MARK2, MARS1, MCL1, MCU, MET, MIB1, MLEC, MLPH, MORC4, MRPS27, MSN, MTCL1, MTCL2, MTHFD2, MTMR1, MTPN, MTSS2, MYADM, MYBL1, MYH9,
MYO1B, MYOF, NACA, NAP1L1, NAV1, NCAPD2, NCAPD3, NCSTN, NEDD9, NETO2, NFIB, NFIC, NIBAN1, NONO, NRG1, NRP1, NRSN1, NSD2, NT5E, NUCKS1, NUDT21, NUP210, NUPR1, OAT, OGFRL1,
PABPC1, PABPC4, PACS1, PALLD, PATL1, PCBP1, PCK2, PCNX4, PDIA4, PEBP1, PFKP, PFN1, PFN2, PGAM5, PHB2, PHGDH, PHLDB2, PKNOX2, PKP4, PLCG2, PLEKHA2, PLK2, PLLP, PLOD2, PLS3,
PMEPA1, PNRC2, PPA1, PPEF2, PPP1CC, PPP1R14B, PRELID1, PRELID3B, PRKCA, PRP4K, PRPF8, PSAT1, PSIP1, PTGES3, PTK2, PTMA, PTMS, PTPN14, PTPRF, PVR, RAB10, RAB11FIP1, RACGAP1, RACK1, RASSF2,
RBM39, RBM8A, RBMS2, RCC2, RDX, RFWD3, RGS2, RHOA, RHOBTB3, RIMBP3C, RIN2, RNF213, RO60, RP5-862P8, RPL10, RPL10A, RPL12, RPL13, RPL13A, RPL18A, RPL22L1, RPL26, RPL28, RPL29, RPL3,
RPL32, RPL36, RPL39, RPL4, RPL5, RPL7A, RPLP0, RPRD1A, RPS18, RPS19, RPS2, RPS20, RPS3, RPS4X, RPS6, RPSA, RSL24D1, RTN4, RUVBL2, RYK, S100A11, SACK1A, SACS, SARS1, SEL1L,
SEMA3C, SEMA4B, SEPHS1, SERBP1, SERPINB1, SERPINH1, SETD7, SF3B1, SF3B3, SH3RF1, SHMT2, SKIL, SLC1A5, SLC25A5, SLC25A6, SLC2A1, SLC44A1, SLC7A5, SLC7A7, SMARCA5, SMARCD1, SMC2, SMC4, SMC6, SMS,
SOX12, SPDL1, SRGAP2B, SRGAP2C, SRP9, ST3GAL1, STC2, STMN1, SUCLG2, TAF1D, TAGLN2, TARS1, TAX1BP3, TBL1XR1, TCEA1, TFAM, TGFB1, TGFBI, THAP12, THRAP3, TIMP1, TIPRL, TJP1, TKT, TLCD4,
TMED5, TMEM123, TMEM167A, TMTC3, TP53, TPM1, TPM2, TPM4, TPT1, TPX2, TRAK2, TRIM16L, TRIM28, TRIP13, TRPS1, TSPAN14, TUBB, TUBB3, TXNDC12, TXNDC5, UACA, UBASH3B, UBE2K, UBTF, UGDH,
UPK1B, USP5, VASP, VCL, VEZF1, VGLL3, VIM, VLDLR, WDFY1, WDR74, WSB2, WWC1, WWTR1, XPOT, YARS1, YBX3, YWHAB, YWHAZ, ZC3H4, ZFP36L1, ZFR

Down-regulated or lower (497):
ACADVL, ACAT2, ACSL4, ACTG1, ACTN4, ACTR2, ADAM10, ADGRG6, ADM, AFF1, AFF4, AGFG1, AGO2, AGRN, AHR, AHSA1, AKAP12, AKAP13, AKIRIN1, AKR1C1, AKR1C3, ALAS1, ALDH1A1, ALDOA, AMOTL1,
ANKRD30A, ANKRD33B, ANKRD52, ANXA1, ANXA10, ANXA4, AP000769, APP, AREL1, ARFGEF2, ARID3A, ASPH, ATP2A2, ATP2B1, AZIN1, B4GALT1, BASP1, BAZ2A, BBX, BCAP31, BCCIP, BCL2L1, BICC1, BLTP2, BPNT2,
BRCA1, BRD2, BRWD3, BSG, C11orf58, C1QBP, C3, CALM2, CALR, CANX, CAT, CBX6, CCDC34, CCDC6, CCND1, CCND3, CCNYL1, CCPG1, CCT2, CCT3, CCT4, CCT6A, CCT8, CD46, CD55,
CDC6, CDK6, CDR1, CEBPB, CHD1, CHML, CHORDC1, CLPTM1L, CLU, CNTN1, CP, CPD, CPEB4, CPS1, CSDE1, CSE1L, CTSD, CTSL, CUL4A, CYB5B, CYCS, CYP24A1, CYP4F11, CYP51A1, DAPK1,
DAZAP2, DCP2, DDX17, DDX21, DDX23, DDX3X, DDX5, DENND5B, DHCR24, DHCR7, DHX9, DICER1, DKK1, DLGAP4, DNAJA1, DNAJB1, DNTTIP2, DOCK5, DSG2, DSTN, DUSP1, DUSP16, DUSP3, DUSP4, DYNC1H1,
DYNLL1, EBP, ECH1, EDN1, EFR3A, EHBP1, EIF1, EIF3A, EIF3M, EIF4A1, EIF4EBP2, EIF4G1, EIF5, ELF3, EPAS1, EPB41L1, EPDR1, EPHA3, EPHX1, EREG, ERO1A, ERRFI1, ETF1, ETV4, EXO1,
FADS1, FADS2, FAM20B, FASN, FAT1, FDFT1, FDPS, FGA, FGB, FGD6, FGL1, FKBP4, FLII, FLRT3, FMN1, FMR1, FNDC3A, FNDC3B, FOXC1, FRK, FTL, FUBP1, FUCA2, G3BP1, G3BP2,
G6PD, GABARAPL1, GAN, GAPDH, GCLM, GFPT1, GJA1, GLA, GLG1, GLIS3, GLP2R, GNAI1, GNG11, GNL3, GNS, GPRC5A, GPRIN3, GRSF1, GSR, GSTP1, GTF3C1, H1-10, H1-3, HAPSTR1, HCFC1,
HDLBP, HELLS, HEXIM1, HIF1A, HIPK3, HMGCR, HMGCS1, HNRNPH1, HSD17B12, HSD17B4, HSP90AB1, HSPA1A, HSPA1B, HSPA2, HSPA4, HSPA5, HSPA8, HSPA9, HSPH1, HTATIP2, HUWE1, ID1, ID3, IDH1, IDI1,
IER3, IGFBP4, IL18, INSIG1, INSL4, INTS1, IPO7, IRS1, ITGAV, ITGB1, ITM2B, ITPRID2, JUP, KDM5B, KIF21A, KLF5, KPNA6, KPNB1, KRT10, KRT18, KRT8, KYNU, LAMA5, LARP1, LARP4,
LBR, LCLAT1, LCOR, LDHB, LGALS8, LGR4, LIF, LIMCH1, LIMD1, LIN7C, LMAN1, LMO7, LRPPRC, LRRC58, LTAP1, MACF1, MAFK, MAGT1, MAP2, MAPK1IP1L, MAVS, MDH1, MID1, MISP, MMGT1,
MORF4L1, MORF4L2, MRPL17, MSH6, MSMO1, MT-ATP6, MT-ATP8, MT-CO1, MT-CO2, MT-CO3, MT-CYB, MT-ND1, MT-ND2, MT-ND3, MT-ND4, MT-ND4L, MT-ND5, MT-ND6, MTUS1, MVD, MYEOV, MYO10, NAMPT, NBN, NCAPG,
NCLN, NCOA3, NFAT5, NFE2L1, NHLRC2, NOMO1, NOP58, NOTCH3, NPLOC4, NPM1, NQO1, NR2F2, NR4A1, NRDC, NRIP1, NSDHL, NTN4, NTS, NUCLEOLIN, NUFIP2, NUP153, NUP50, OAS1, OAZ1, ODC1,
OPN3, OSGIN2, OTUD4, PAFAH1B2, PANK3, PAPOLA, PCNA, PCSK9, PDE3A, PDE4D, PDK4, PDLIM5, PDS5A, PEG10, PERP, PGAM1, PGD, PGK1, PGRMC1, PHACTR2, PHF6, PHLDA1, PHLPP2, PIEZO1, PIK3C2A,
PIP5K1A, PKM, PLA2G4A, PLEC, PON2, PPME1, PPP1R15B, PPP2R1B, PPTC7, PRDX1, PRDX3, PRDX6, PREPL, PRNP, PRRC2C, PRSS23, PSAP, PSMA6, PSME4, PTAR1, PTBP1, PTGS2, PTP4A1, PTP4A2, QPRT,
RAB1B, RAB5IF, RANBP2, RARS1, RB1CC1, RBM12, RBM20, RBMS1, RCN1, RDH11, RIF1, RPL15, RPL19, RPL41, RPL7L1, RPN2, RPS11, RPS14, RPS7, RRM2, RTN4RL2, RUSC2, SACK1D, SAR1A, SCARA3,
SCD, SCRN1, SEC23A, SEC62, SELENOI, SFT2D2, SIK2, SINHCAF, SLC16A4, SLC25A3, SLC2A3, SLC38A2, SLC39A9, SLC7A2, SMAD2, SMARCA1, SMARCC1, SOAT1, SPP1, SPTY2D1, SQLE, SQSTM1, SRGN, SRPRA, SRRM2,
SSR1, STIP1, STK4, STT3B, SUZ12, TAF15, TALDO1, TAOK1, TAX1BP1, TDG, TDP2, TEAD1, TENT5A, TFPI, TFPI2, TFRC, TGFBR2, THBS1, TIMM17A, TM4SF1, TM9SF3, TMED10, TMEM33, TMEM64, TMEM97,
TMPO, TMSB4X, TNFRSF21, TNPO1, TOB1, TP53BP1, TPI1, TPM3, TPR, TRIP12, TSC22D2, TTC17, TUBA1B, TXNRD1, UBC, UBE2V1, UBE2Z, UBQLN1, UCHL1, UHMK1, UNC13A, UNC5D, UQCRC2, USP22, USP9X,
UTP20, VCP, VMP1, VPS37A, VPS54, WDR26, WDR77, WEE1, WNK1, XBP1, XPO1, XPO4, YBX1, YIPF6, YWHAG, ZBTB41, ZC3H11A, ZFAND5, ZFP91, ZMPSTE24, ZNF24, ZRANB2

Gene set: MEP50 A549 Knockdown GSE80182
Study: GSE80182
